Gene list: Nafamostat (mesylate)_HepG2/C3A
Species: Homo sapiens
Database: Harmonizome dataset Tahoe Therapeutics Tahoe 100M Perturbation Atlas
Description: Nafamostat (mesylate) perturbation in HepG2/C3A cell line (Tahoe Therapeutics)
Set type: drug perturbation
Association: gene-drug perturbation associations by differential expression of gene following drug perturbation
Measurement: gene expression by RNA-seq

Increased expression (100):
- RPS6 (ribosomal protein S6)
- RPS12 (ribosomal protein S12)
- GPC3 (glypican 3)
- MT2A (metallothionein 2A)
- RBM39 (RNA binding motif protein 39)
- GPAM (glycerol-3-phosphate acyltransferase, mitochondrial)
- SERPINA3 (serpin family A member 3)
- RPL4 (ribosomal protein L4)
- SPTBN1 (spectrin beta, non-erythrocytic 1)
- ERRFI1 (ERBB receptor feedback inhibitor 1)
- SERPINE1 (serpin family E member 1)
- HSP90AB1 (heat shock protein 90 alpha family class B member 1)
- LRMDA (leucine rich melanocyte differentiation associated)
- SLC38A2 (solute carrier family 38 member 2)
- AKAP12 (A-kinase anchoring protein 12)
- RPS8 (ribosomal protein S8)
- TPT1 (tumor protein, translationally-controlled 1)
- RPL37A (ribosomal protein L37a)
- CCL20 (C-C motif chemokine ligand 20)
- RPL31 (ribosomal protein L31)
- RPL12 (ribosomal protein L12)
- AHSG (alpha 2-HS glycoprotein)
- EIF3A (eukaryotic translation initiation factor 3 subunit A)
- ENO1 (enolase 1)
- RPL5 (ribosomal protein L5)
- RPL26 (ribosomal protein L26)
- RPLP1 (ribosomal protein lateral stalk subunit P1)
- RPL11 (ribosomal protein L11)
- RPS3 (ribosomal protein S3)
- RPS27A (ribosomal protein S27a)
- RBM25 (RNA binding motif protein 25)
- PABPC1 (poly(A) binding protein cytoplasmic 1)
- PRRC2C (proline rich coiled-coil 2C)
- RPL35A (ribosomal protein L35a)
- EIF1 (eukaryotic translation initiation factor 1)
- KTN1 (kinectin 1)
- HSP90AA1 (heat shock protein 90 alpha family class A member 1)
- FTL (ferritin light chain)
- RRBP1 (ribosome binding protein 1)
- RPL9 (ribosomal protein L9)
- PTMA (prothymosin alpha)
- DLC1 (DLC1 Rho GTPase activating protein)
- DSPP (dentin sialophosphoprotein)
- SRRM2 (serine/arginine repetitive matrix 2)
- RPL34 (ribosomal protein L34)
- RACK1 (receptor for activated C kinase 1)
- HSP90B1 (heat shock protein 90 beta family member 1)
- RPS19 (ribosomal protein S19)
- HSPD1 (heat shock protein family D (Hsp60) member 1)
- NPM1 (nucleophosmin 1)
- BCL2L1 (BCL2 like 1)
- TAX1BP1 (Tax1 binding protein 1)
- RPS14 (ribosomal protein S14)
- RPS2 (ribosomal protein S2)
- KIF5B (kinesin family member 5B)
- GOLGA4 (golgin A4)
- RPL37 (ribosomal protein L37)
- DCBLD2 (discoidin, CUB and LCCL domain containing 2)
- ANKRD11 (ankyrin repeat domain 11)
- GCC2 (GRIP and coiled-coil domain containing 2)
- TM4SF1 (transmembrane 4 L six family member 1)
- RPL23 (ribosomal protein L23)
- GDF15 (growth differentiation factor 15)
- RPLP0 (ribosomal protein lateral stalk subunit P0)
- APOA2 (apolipoprotein A2)
- HLA-A (major histocompatibility complex, class I, A)
- RPS17 (ribosomal protein S17)
- ACSL3 (acyl-CoA synthetase long chain family member 3)
- EGR1 (early growth response 1)
- VPS54 (VPS54 subunit of GARP complex)
- ESF1 (ESF1 nucleolar pre-rRNA processing protein)
- ATP1B1 (ATPase Na+/K+ transporting subunit beta 1)
- AKAP9 (A-kinase anchoring protein 9)
- TRIM26 (tripartite motif containing 26)
- RPLP2 (ribosomal protein lateral stalk subunit P2)
- TOP1 (DNA topoisomerase I)
- SET (SET nuclear proto-oncogene)
- RPL17-C18orf32 (RPL17-C18orf32 readthrough)
- ITGAV (integrin subunit alpha V)
- EHBP1 (EH domain binding protein 1)
- SRRM1 (serine and arginine repetitive matrix 1)
- IGF2BP2 (insulin like growth factor 2 mRNA binding protein 2)
- PAWR (pro-apoptotic WT1 regulator)
- TF (transferrin)
- ITGA2 (integrin subunit alpha 2)
- IER3 (immediate early response 3)
- SELENOP (selenoprotein P)
- SORL1 (sortilin related receptor 1)
- RPS24 (ribosomal protein S24)
- RPS13 (ribosomal protein S13)
- NAP1L1 (nucleosome assembly protein 1 like 1)
- FBF1 (Fas binding factor 1)
- TAF1D (TATA-box binding protein associated factor, RNA polymerase I subunit D)
- APOE (apolipoprotein E)
- VCL (vinculin)
- ARPC2 (actin related protein 2/3 complex subunit 2)
- NKD1 (NKD inhibitor of Wnt signaling pathway 1)
- TOMM20 (translocase of outer mitochondrial membrane 20)
- RPL30 (ribosomal protein L30)
- NFE2L2 (NFE2 like bZIP transcription factor 2)

Decreased expression (100):
- IGF2 (insulin like growth factor 2)
- FN1 (fibronectin 1)
- SERPINA1 (serpin family A member 1)
- SAMD4A (sterile alpha motif domain containing 4A)
- GPC6 (glypican 6)
- ROBO1 (roundabout guidance receptor 1)
- PDLIM5 (PDZ and LIM domain 5)
- HIVEP2 (HIVEP zinc finger 2)
- GBE1 (1,4-alpha-glucan branching enzyme 1)
- CHST15 (carbohydrate sulfotransferase 15)
- GSE1 (Gse1 coiled-coil protein)
- INTS6 (integrator complex subunit 6)
- C3 (complement C3)
- PLOD2 (procollagen-lysine,2-oxoglutarate 5-dioxygenase 2)
- ATXN1 (ataxin 1)
- SOX5 (SRY-box transcription factor 5)
- ASPH (aspartate beta-hydroxylase)
- MAGI2 (membrane associated guanylate kinase, WW and PDZ domain containing 2)
- NDRG1 (N-myc downstream regulated 1)
- ZBTB20 (zinc finger and BTB domain containing 20)
- P4HB (prolyl 4-hydroxylase subunit beta)
- LRRTM4 (leucine rich repeat transmembrane neuronal 4)
- RNF213 (ring finger protein 213)
- MAN1A1 (mannosidase alpha class 1A member 1)
- HMGA1 (high mobility group AT-hook 1)
- RUNX1 (RUNX family transcription factor 1)
- FNDC3B (fibronectin type III domain containing 3B)
- DTNA (dystrobrevin alpha)
- NPAS2 (neuronal PAS domain protein 2)
- KIAA1217 (KIAA1217)
- PEG3 (paternally expressed 3)
- PDIA3 (protein disulfide isomerase family A member 3)
- SLC41A2 (solute carrier family 41 member 2)
- FRK (fyn related Src family tyrosine kinase)
- EXT1 (exostosin glycosyltransferase 1)
- KIZ (kizuna centrosomal protein)
- RERE (arginine-glutamic acid dipeptide repeats)
- MBNL2 (muscleblind like splicing regulator 2)
- TNS3 (tensin 3)
- NABP1 (nucleic acid binding protein 1)
- ESYT2 (extended synaptotagmin 2)
- UGP2 (UDP-glucose pyrophosphorylase 2)
- APOB (apolipoprotein B)
- H1-0 (H1.0 linker histone)
- P4HA1 (prolyl 4-hydroxylase subunit alpha 1)
- KIF21A (kinesin family member 21A)
- CNOT1 (CCR4-NOT transcription complex subunit 1)
- ATP10A (ATPase phospholipid transporting 10A (putative))
- FILIP1L (filamin A interacting protein 1 like)
- TXNIP (thioredoxin interacting protein)
- ADAM10 (ADAM metallopeptidase domain 10)
- SOD2 (superoxide dismutase 2)
- POTEF (POTE ankyrin domain family member F)
- FHL2 (four and a half LIM domains 2)
- SMAD3 (SMAD family member 3)
- N4BP2L2 (NEDD4 binding protein 2 like 2)
- MBNL3 (muscleblind like splicing regulator 3)
- SPDYA (speedy/RINGO cell cycle regulator family member A)
- PRDM2 (PR/SET domain 2)
- SVIL (supervillin)
- ATF7IP2 (activating transcription factor 7 interacting protein 2)
- SLC6A8 (solute carrier family 6 member 8)
- MAST4 (microtubule associated serine/threonine kinase family member 4)
- KDM4C (lysine demethylase 4C)
- AEBP2 (AE binding protein 2)
- EFHD2 (EF-hand domain family member D2)
- ARFGEF3 (ARFGEF family member 3)
- TBCK (TBC1 domain containing kinase)
- PTP4A1 (protein tyrosine phosphatase 4A1)
- ADARB1 (adenosine deaminase RNA specific B1)
- SP3 (Sp3 transcription factor)
- TIAM2 (TIAM Rac1 associated GEF 2)
- HS2ST1 (heparan sulfate 2-O-sulfotransferase 1)
- PIK3C2A (phosphatidylinositol-4-phosphate 3-kinase catalytic subunit type 2 alpha)
- TTC3 (tetratricopeptide repeat domain 3)
- LARGE1 (LARGE xylosyl- and glucuronyltransferase 1)
- TFRC (transferrin receptor)
- SMCHD1 (structural maintenance of chromosomes flexible hinge domain containing 1)
- TRMT11 (tRNA methyltransferase 11)
- ARL5B (ARF like GTPase 5B)
- SPTAN1 (spectrin alpha, non-erythrocytic 1)
- GLS2 (glutaminase 2)
- TLE4 (TLE family member 4, transcriptional corepressor)
- PHLDA1 (pleckstrin homology like domain family A member 1)
- PICALM (phosphatidylinositol binding clathrin assembly protein)
- ASXL2 (ASXL transcriptional regulator 2)
- SEC24A (SEC24 homolog A, COPII component)
- SATB2 (SATB homeobox 2)
- RAD51B (RAD51 paralog B)
- TBC1D23 (TBC1 domain family member 23)
- TBC1D5 (TBC1 domain family member 5)
- EGLN3 (egl-9 family hypoxia inducible factor 3)
- CD109 (CD109 molecule)
- FOXO3 (forkhead box O3)
- LGR5 (leucine rich repeat containing G protein-coupled receptor 5)
- TOX3 (TOX high mobility group box family member 3)
- NUMB (NUMB endocytic adaptor protein)
- ADAM9 (ADAM metallopeptidase domain 9)
- HOOK2 (hook microtubule tethering protein 2)
- RNF111 (ring finger protein 111)
